Gene list: BRD-K61033289_15-Deoxy-?12,14-prostaglandin J2_MCF7_24.0_h_10.0_um
Species: Homo sapiens
Database: Harmonizome dataset LINCS L1000 CMAP Signatures of Differentially Expressed Genes for Small Molecules
Set type: small molecule perturbation
Association: gene-small molecule associations by differential expression of gene following small molecule perturbation
Measurement: gene expression by L1000 assay

Increased expression (127):
LAMB3, NR0B1, GZMK, AQP3, AHNAK2, OPN3, S100A9, TXNRD1, GPC1, GABRE, SCPEP1, ABCB6, RNF167, STK10, FOSL1, HOMER2, NQO1, JAG1, S100A2, CAST, ABCC1, CCL5, AAK1, MIR22HG, TXN,
GPR87, HMOX1, MAFG, SPART, ALDH3A1, UPP1, GULP1, SLPI, AMIGO2, TKT, IDS, HSPA6, GSR, NEFL, PIR, GBP1, NIBAN1, SLC7A8, KRT6B, CES1, IDH1, ITGB5, RAP1GAP, CYP4F11, CA1,
COXFA4L2, AKR1C3, DUSP1, SMAD3, 1060P11.3, OSBPL10, IER5, CST7, TDP2, ELL2, CBR3, PERP, RGS20, SLC2A1, CD55, TALDO1, LY6D, REEP5, MAP4K5, GCLC, TRIM16, CLCA2, CD24, ANXA1, GADD45A,
EGF, RIT1, LRP10, COL4A5, EPHX1, EGLN3, ABHD4, G6PD, KRT6A, KRT17, AKR1C1, SQSTM1, TRIB3, SLC3A2, PHKB, RGCC, UBXN4, IGF2BP3, PGD, HSPB8, FTH1, MLLT11, LAMP2, ALAS1, LYPD3,
UCHL1, TGFBI, GABARAPL1, GCLM, ASPH, HTATIP2, CXCL9, TUBA4A, KRT16, LCN2, CAPN2, ME1, CEACAM6, TSKU, TGFB1, CTSL, BNIP3, GPX2, CYLD, ASF1A, TNFRSF21, AKR1B1, AKR1C2, S100A7, AKR1B10,
SLC7A11, BLVRB

Decreased expression (114):
ADCY1, ADH1B, AGR2, AOX1, ASCL1, ASF1B, ASRGL1, ATAD2, AURKB, BIRC5, BLM, CCNE2, CCNF, CDC25A, CDC45, CDCA4, CDK1, CDKN2C, CENPA, COL3A1, COL6A3, CXCL12, DCN, DCXR, DHFR,
DLC1, DPYSL2, DSCC1, DTL, DUT, ESR1, EVL, FANCI, FBP1, FEN1, GHR, GINS1, GINS2, GREB1, H4C3, HEBP1, HELLS, HOXC4, IER3, IFITM1, IFITM2, IFITM3, IGF1R, IL17RB, ISOC1,
KRT19, LIG1, LUM, MAD2L1, MARCKSL1, MCM10, MCM2, MCM3, MCM4, MCM5, MCM6, MCM7, MGP, MKI67, MT1E, MT1F, MT1G, MT1X, MUC1, MXRA5, MYB, MYBL1, MYO5C, NFIB, NUP210,
NUSAP1, PCLAF, PDGFRA, POLE2, POLR2L, POSTN, PTP4A2, RAD51, RAD51C, RBBP8, RBP1, REG1A, RFC3, RFC4, RHOBTB3, RNASEH2A, RRM2, SCGB1D2, SELENOW, SERPINA3, SERPINF1, SLC19A2, SPDEF, SRSF6, STMN1,
SULF1, SUV39H1, TF, TFPI2, TFRC, TGFB3, TMEM164, TMPRSS3, TOP2A, TRPS1, TSPAN4, TYMS, VCAN, ZWINT
